Butalbital
Homo sapiens, Enrichr library LINCS L1000 Chem Pert Consensus Sigs

Set type: genes differentially expressed after treatment with a drug or compound
Resource: https://maayanlab.cloud/sigcom-lincs/#/Download

Up-regulated or higher (244):
AACS, ABAT, ABCA3, ABHD2, ACAA1, ACAA2, ACSL1, ADGRF5, ADO, AGRN, AHR, AKAP1, AKR7A2, ALOX5AP, AMIGO2, ANK2, AOC1, APEX1, ARL4C, ARL5A, ARL6IP1, ASCL1, ASF1A, ATG16L1, ATP1A2,
AZGP1, AZU1, BEX1, CADM1, CALCA, CAPN15, CCZ1B, CD70, CDC14B, CDC42EP3, CDH2, CDKN2C, CEACAM6, CHD7, CHD9, CHI3L1, CIT, CKM, CLCN4, COG7, COL2A1, COL4A3, COMT, COQ8A, CRABP2,
CRIP2, CRISP3, CST7, CTSE, CXCL11, CXCL13, CYTL1, DDAH1, DECR2, DENND1B, DHRS2, DKK1, DLC1, DMXL2, DNA2, DNAJA3, DOCK10, ECHS1, EFNB3, EGR2, EIF1AX, EIF3B, ELANE, EMP2, ENO1,
EPHB2, FBP1, FCF1, FLRT3, GALNT1, GALNT10, GAREM1, GATA6, GATM, GDI2, GGCT, GLRB, GLS, GOLM1, GPI, GRWD1, GUSB, HLA-DQB1, HMG20B, HMGN3, HNMT, HOPX, HOXC6, HSPA8, HSPD1,
IFI44L, IFIT1, IL7R, IMPA2, INAVA, ISOC1, ITGA3, ITGAE, KBTBD11, KCNJ15, KCNK5, KCNS3, KDR, KIF20A, KPNA2, KRT81, LAMP5, LGR4, LPCAT1, LRPPRC, LSM5, LYPD1, LYST, LYZ, MAMLD1,
MATN2, MDN1, MED13, MPO, MS4A1, MS4A3, MSRB1, MT1E, MTA1, MTF2, MTHFD1, MYBL1, NDNF, NETO2, NFATC3, NKX2-1, NME4, NMU, NOX4, NPIPB3, NPTX2, NR2F1, NR2F6, NR4A2, NRIP3,
OPN3, P3H2, P4HB, PBX3, PCP4, PCSK1, PDGFC, PDLIM5, PEG10, PGAM1, PGK1, PHLDA1, PKM, PLK1, PLOD2, PLXNA2, PNMA2, POLD2, POLG2, POLR2I, PON2, PPM1H, PPP1R3C, PRDX2, PROS1,
PRP4K, PRTN3, PSMG1, PTPRE, QSOX1, RAN, RARRES2, RASSF4, RET, RHOBTB3, RNF128, RPL10, RTN4, S100A10, S100A2, SCAF4, SEMA3C, SERBP1, SETD6, SEZ6L2, SFTPA2, SH3BGRL3, SIX1, SLC16A4, SLC2A4RG,
SLC2A5, SLC34A2, SLC37A4, SLC38A1, SMAD6, SMC1A, SNRNP25, SNRPE, SNX10, SPAG5, SPDL1, SPINK1, SPOCK1, SRGN, STAG2, STAR, STUB1, SUPV3L1, SUSD4, TACSTD2, TARP, TENT5A, TFF3, TMEM158, TMEM260,
TNNT1, TOX3, TPP1, TRIB2, TTC39A, TTN, TXNDC9, VAMP8, VDAC3, VPS41, WASHC4, WT1, XCL1, ZBTB20, ZNF12, ZNF124, ZNF544, ZNF551, ZNF84

Down-regulated or lower (244):
ABCG2, ACBD3, ACKR1, ACTG2, ADA, ADAMDEC1, ADAMTS1, ADD3, AEBP1, AGTR1, AHNAK, AKAP12, AKR1B10, ALDH1A1, APOC1, AREG, ASRGL1, ASS1, ATF3, ATF4, BAD, BCL11B, BEX4, BTBD3, BTG3,
C1S, C2CD2, C3, CALCOCO2, CAMK2N1, CASP2, CBX7, CD14, CD163, CD34, CD9, CD99, CDKN1A, CEBPG, CEMIP2, CEPT1, CFD, CFH, CHMP2B, CHST7, CLDN7, CLEC3B, COG5, COL6A2, CP,
CPM, CPVL, CRYL1, CSNK1A1, CST1, CTNNB1, CTSK, CXCL1, CXCL2, CXCL3, CXCL5, CXCL6, CXCL8, CYBA, CYBB, CYBRD1, DDAH2, DDX3Y, DEFB1, DLG5, DPT, DSP, DUSP1, DUSP7, E2F2,
EHBP1L1, EHF, EIF1AY, EIF5A, ELK3, F13A1, F2RL1, FAM107A, FAM131A, FAM171A1, FCGBP, FCGRT, FDX1, FEZ1, FKBP11, FKBP2, FKBP5, FOSB, FOXN3, FST, FTH1, FUCA1, GAL, GAS6, GATA3,
GPX1, GPX2, GREM1, GRK5, GUCY1A1, HCCS, HEBP2, HECA, HHEX, HMOX1, HNRNPL, HSD17B8, HSPA2, IFI16, IFNGR1, IGF2BP3, IGFBP2, IGFBP6, IKZF1, IL1R1, IL6R, IL6ST, INSR, IQGAP2, IRS2,
ISG20, ITM2C, JAG1, KDELR3, KDM5D, KLF2, KLF4, KLF6, KLHDC2, KLK5, KRT15, KRT23, LMO4, LTBP3, LTF, MAFB, MAGEA3, MAOA, MAP7, MAVS, MEF2C, MFAP4, MFAP5, MLF1, MMD,
MRPS30, MTERF3, MYB, NAT1, NBPF10, NCK1, NID2, NINJ1, NKX3-1, NOL3, NRN1, NSFL1C, NT5E, NUPR1, NXN, OPTN, P2RY14, PCDH9, PCK2, PCNA, PDE2A, PER1, PHF20, PIP, PLA2G2A,
PLPP1, PLTP, POU2AF1, PRDX1, PRNP, PTGES, PTGS2, PTP4A1, PTP4A3, RAB13, RELB, REXO2, RGS2, RIN2, RIPOR1, RPS4Y1, RPS5, RRAS, SAT1, SAV1, SCGB2A1, SELENOP, SERINC3, SERINC5, SERPINF1,
SH3TC1, SHTN1, SLC39A14, SMCO4, SNAI2, SOD2, SPRY1, SPTBN1, SREBF1, SSR3, STAB1, STEAP1, STOM, STT3A, STXBP1, SULT1A2, SUSD6, TCEAL9, TCF4, TIMP2, TMEM230, TMEM243, TMEM59, TMPRSS3, TMSB15A,
TNFAIP3, TNIP1, TPST2, TRIM16, TXNIP, TYMP, UGT2B28, USP9Y, VNN1, VPS16, VSIG4, VWA5A, WBP1L, YBX3, YPEL5, ZBTB38, ZC3H13, ZFP36L2, ZSCAN18
